Set: GSK3B knockdown 96h A549
Species: Homo sapiens
Database: Enrichr library L1000 Kinase and GPCR Perturbations
Set type: genes differentially expressed after knockdown, knockout, mutation or overexpression of the named gene
Resource: https://clue.io/

Up-regulated or higher (300):
DENND4B, SLC13A2, KSR1, CRTC1, SLC7A4, PCBD1, MTHFSD, KANK1, P2RX2, PLCB2, AMBRA1, SUGP2, BLCAP, TPT1, TRMT61A, ADAMTS13, URGCP, RPA4, GPR21, PRSS23, THRA, BTRC, GPATCH4, CPSF4, LTB4R2,
PAK4, ZMAT5, PTCD1, ADARB1, DGKZ, CDK5R1, ATF7, PRR5, ULBP1, FAAP100, SGSM3, CFAP410, SIGLEC7, DNAAF1, PCDHA10, RGN, S100A1, KCNJ5, DRD2, XKR8, PROP1, ZNF460, ESRRA, CACNA1B, AP1B1,
COX10, MTNR1B, ZNF444, NTRK3, TRPV5, SNRNP70, CUL9, EFR3B, DAB1, GRIN2C, ETV7, ATPAF2, SLC22A7, LOXL3, PLXNB3, LYPLA2, NEURL1, OR7C1, COLQ, ARL4D, CAMKV, RPS15, TCFL5, STRN4, SYNGR4,
HUWE1, GTPBP1, ZNF282, ZNF76, TUBGCP4, TRIM26, LRRC14, TONSL, LINC01558, KRT19P2, PRPF31, SRRT, EXTL3, LGALS13, PTPN21, CNNM2, PHLDA3, MS4A5, AOC4P, CDX4, SLC7A5, SLC15A1, CCDC57, TMEM161A, AMH,
FASTK, SLC22A14, TMEM8B, OSBP2, PRMT8, ASCL3, METTL1, MIEF1, TEAD3, FLJ20712, LZTS1, KIR2DL5A, GPR137, RPL19, RNF123, ZXDC, CLCNKB, NFIX, CCDC33, FBXO22, AMN, RPS24, TNR, DOP1A, MASP2,
KMT2D, MOGAT2, MLLT3, SIRT7, MASP1, RPL30, C8B, TRAF2, SLC4A5, PPFIA2, RGS6, MADD, HEMK1, KIR2DS5, SCN2B, H2AC4, POLG, SNAPC4, RUNX2, SIGLEC8, POM121L2, NFKBIL1, ZNF419, GEMIN7, MTRF1,
DRICH1, DLGAP2, MED15, MED25, STIM1, FLJ13224, SRGAP3, DRG2, FAM120C, AAK1, CPSF1, ZNF668, IFNA6, OR2F1, OCRL, TBR1, DPYSL4, RAD54L2, ZBTB7A, KCNJ4, PARP6, CHRNE, HAND2, RENBP, PREB,
AGFG2, KLF17P1, MUC8, ADAM30, SYT12, NPHP4, TTYH1, PSG2, THRB, CRYZL1, TRIP11, STK11, BLVRA, MGAT3, ARSF, ALPI, WSCD2, POFUT2, KIR2DS1, SETDB1, EXTL1, VSX1, TMPRSS6, QRICH1, PDGFD,
ZNF576, CTAGE11P, TTC38, LYZL6, PLAAT2, SMG7, SRD5A3, URB1, HHLA1, CDKL5, NEUROD4, REX1BD, PKD2L2, TNK1, SRF, CAPN11, VPS45, PSG9, PRMT1, KAT6A, AQP2, NAA60, TXNRD1, ARHGEF1, ZBTB22,
SLC25A4, RDH8, YJU2, N4BP2L2-IT2, OTOF, NIPAL3, ZNF473, PVT1, ZSCAN5A, CABP5, INPP4A, E2F2, DISC1, MZF1, POP7, KCNQ3, MRM1, ZNF79, NEU3, DRP2, MED24, ZNF335, GDF11, BEST2, TNFRSF13B,
ATP9B, RFPL1S, MAB21L4, FETUB, GPLD1, RUNDC3A, GRK1, ZNF217, RIMS2, ESS2, LAMTOR2, B3GALT4, SOCS1, FBXO46, GCGR, CHERP, NCR1, OXR1, FHIP2B, PHLDB1, NR4A1, INTS15, ZFHX2, RPL22, FAN1,
PRKCG, JPH2, OR52A1, ARR3, N4BP1, DAP3, FEM1B, LOC100130354, TRMU, MEGF8, UPF1, PLEKHM2, LUZP4, LOC100130741, TRMT1, TSPY1, KEL, DGCR5, TFEC, PI4KB, PLAGL2, CACTIN, HPS6, DNAAF8, KIFC3

Down-regulated or lower (300):
BRCA2, KPNA1, COL19A1, FIRRM, ZXDB, NKTR, OTUD3, EML2, SLK, LOC399491, GPR37L1, PLK4, CDC14B, LOC100287590, PARD6B, LOC282997, TRGV5, PLIN2, IZUMO4, PHC3, TP53TG5, PLA2G4A, KDM6B, TAF1B, HNRNPL,
AMELY, BRCA1, ANXA1, ROS1, OR7E24, ELOVL6, SBSPON, PSPN, PKDREJ, PHF3, VWA7, SLC4A1AP, NFU1, PPP2R5A, SGPL1, IRGC, ATXN3, RXYLT1, BBS7, FBXL8, MCM5, CREBZF, KRT37, HSD17B11, CNOT9,
CEND1, AURKC, DHFR, FANCI, TRPC1, PPP1R2C, NEIL3, RNPS1, ZNF613, GTPBP10, ADGRE3, PSMB1, TTK, HCG9, PRICKLE3, SPATA31C2, GPR45, CFP, CORO7, CENPF, HEMK2, ATP6V1C1, CDC25C, SPC25, DCAKD,
RPN1, PHTF2, USP22, ALAS1, HJURP, CYP7B1, RBBP9, SUV39H2, ATF2, LOC647070, GTSE1, POU3F4, KIF24, AURKA, STX7, SPACA1, CSF3R, DYRK1B, TP53, PRELID3A, RPIA, EMILIN2, HTR7, ADRA2C, HEXA-AS1,
HERC2P3, H4C1, NUP50, BRAF, NR2C2, SOX30, PRKAA2, MRPS34, DALRD3, EEF1E1, CATSPERG, ERCC6L, KRT36, RCC1L, KIR3DX1, CRACDL, MYH15, SIRT5, MCOLN3, TRPM6, HADHB, PDE10A, SQSTM1, NLRP1, EVI5,
MRE11, ELOVL2, PTPN12, MED7, ATP11A, TBL2, JPT2, GPR39, POLR2L, BUB1, MAGEB4, CPE, SNCG, NDC1, BMP3, DNAJC3, SC5D, CCDC144A, BET1L, TMC7, HK2, TNFRSF1A, LOC100288594, MSH6, KHDC4,
HTR1D, LILRA1, USP49, IHH, IFNGR2, GLMN, MCM10, NUP155, CCNB1, MRPS16, DNAJB12, LRRC8E, RPLP1, WDR1, SCTR, MYO6, FAM66D, EXO1, MLEC, ECD, PUF60, PLOD1, PCDHA2, CYP20A1, MORC4,
BTBD7, NFKB2, MPL, DLX6, STEAP4, BICDL1, RNLS, MRPL20, MAN1C1, P2RY10, GPR25, NOL10, CENPN, ZBTB7C, MATN1, MTHFR, FBXO5, STK4, PKN2, PRDM16, CTRL, FAABTP, SLC7A2, HIPK3, ZNF257,
ORC3, PIWIL1, EDDM3A, PIWIL2, THNSL1, H2AC16, FPR2, RUFY2, GGCX, KATNA1, NCAPG, EFCAB11, KIF18B, DMC1, NCOA3, KIF18A, ALDOAP2, CEP152, ANO2, AOC2, RBM25, ABRAXAS2, LOC100506162, XYLB, PKD1L1-AS1,
RPL7, LINC00472, NCAPG2, TM9SF3, DPYSL2, PDE8A, ADGRF1, XPO4, CPT1A, CYP2U1, CENPI, GLE1, LILRA3, MIF, LOC100130331, ADRB3, MCF2L-AS1, ASPM, HSPA8, OR2H2, C3orf36, MROH9, ADAM17, P2RX3, NAGLU,
RAD51, BORCS6, SMC4, COL4A3, MORC1, CACNG5, GGA2, CCNB2, SCN11A, HNF1B, GBX2, ATP2C2, FGF18, NRF1, CDC7, ATP7A, ACVR1B, LOC57399, WDR76, HNMT, SACS, IGH, DEPDC1, KIF1C, TTLL5,
PLA2G3, KRT3, BLTP3B, DTX2, IL36G, PIK3R4, H1-1, DGKE, PSMC3IP, RFC2, NIN, MCMBP, STX2, FANCA, KLF8, NFE2L1, H2AC17, FFAR2, ATP6V0A4, GLOD4, PARPBP, H2AJ, AP4S1, RAD51B, LRRC15
